# CRCGN015_MCF10A.TP53.M_24H:M09

Organism: Homo sapiens
Source: Harmonizome dataset Carcinogenome Chemical Perturbation Carcinogenicity Signatures
Set type: small molecule perturbation
Association: gene-small molecule perturbation associations by differential expression of gene following small molecule perturbation
Measurement: gene expression by L1000 assay

norethynodrel 11.14 um perturbation at 24 h in MCF10A.TP53.M (Carcinogenome)

Increased expression (105):
TXNRD1, WIF1, AGR2, TSEN2, CNRIP1, RAP1GAP, UGDH, CXCR4, SYNGAP1, MLLT11, PPOX, GCLM, HMOX1, TIMM17B, FHL2, ACAA1, EMC3, TIAM1, SERPINE1, GLRX, LRP10, NFATC3, TSPAN7, CASP7, DYNLT1,
ASF1A, SQSTM1, POLD4, PPARG, BHLHE40, FTL, TSKU, ALDH18A1, GFPT1, ADIPOR1, CALU, TGFBI, MAFG, NUCB2, TALDO1, AKR1C3, BAG2, DNAJB2, PDLIM1, IER3, SNAP23, CDPF1, HBA1, WIPI1, ORMDL2,
SLC35A3, AKR1C1, DUSP11, UPK1B, DKK1, RHOB, COPB1, SNAI1, BLVRB, TSPAN13, EGR3, BBOF1, FMOD, SLC2A6, ERGIC2, NAGK, GHITM, BMAL2, UFC1, CYP4F3, ABTB2, ALAS2, HMGA2, PNKP, SLC20A1,
SNX3, TMED3, LMO2, ARF4, ATP5F1E, TMEM231, NR4A2, GLTP, CABYR, KLF1, ARF1, INPP4B, TSPOAP1, SNRPN, SEC16A, LOC112694756, CBR3, NCSTN, ARID3A, LOC128125822, MPC1, DUSP4, STX1A, SERPINA10, PCID2,
UXS1, MKRN2, TMED2, SLC4A1, ARFIP2

Decreased expression (194):
CDC25B, ITGAE, PUF60, CCDC86, GTPBP8, SLC25A46, GRWD1, TRAPPC3, HSD17B11, MRPS15, NISCH, ADRB2, EZH2, CAPN1, FOXM1, NCBP3, CD320, GPR143, CERT1, SARS2, PRPF19, QTRT2, CITED1, INTS9, CPSF7,
BTBD2, CREBL2, CCNB2, POMC, MAP7D1, SLC35A5, BPHL, ZMYM4, COPS7B, SF3A3, ZNF35, FKBP5, ASRGL1, NAA60, ZNF322, USP5, EPHB6, CASP1, MFNG, OXCT1, ASCC1, GRAMD1C, VPS51, RCBTB2, P2RX5,
RRAGC, TBX19, RET, GFRA3, TFAP4, SLC52A2, ELP5, FBXL6, SLC38A10, FHIT, SCRIB, ASCL1, YBX2, SLC2A9, FSCN3, FSHB, TRAPPC9, OSBPL11, TNFRSF25, PARN, MKKS, NOTCH1, ZXDC, CDCA8, SNRPA,
CLASRP, TBC1D15, CAPN10, TRAP1, CENPB, PPA1, INPP5B, CA9, BMS1, ZNHIT2, DNAJC15, ACVR2B, SLC2A5, SIPA1, RNASE6, FANCC, CD38, MEN1, KRT75, CD7, MUC3B, CDC7, PRR15L, FCGBP, KLF15,
KLK5, KRT15, VCPIP1, RPGRIP1, AGAP1, PIM2, WDR7, PEPD, CTSD, HNRNPC, SMG9, MXRA5, DYRK1B, PTPN18, ARSA, INCENP, STX12, BNC2, CPSF1, CORO1A, RIPK4, PRODH, SLC68A1, AGO3, PPP2R3A,
SAFB2, SETDB1, POLA2, CD180, SUPV3L1, TMEM164, PRKRIP1, KCNIP2, TNP1, TEX11, CHRFAM7A, AGL, PAM16, DNAJC7, ZBTB48, IGFBP6, KCNA3, GNB3, ZNF329, CD96, THOP1, OGDH, PHC2, CD300C, GPATCH3,
ZNF282, CASKIN2, KIF20A, INTS5, CCT6B, THNSL2, BLCAP, SMARCD1, TLN1, DDX25, RTN3, AMH, GRK1, KLHDC3, SYMPK, ST20-MTHFS, BEST1, ZNF219, PDE9A, AGO1, ZNF354A, CIC, LIME1, PODXL2, JAG2,
ZNF215, SNRNP40, CCHCR1, SHMT1, GSDMD, GTPBP6, NDRG1, CALY, UPK3A, UBXN2B, RNF40, MEPCE, BIK, TROAP, VEGFB, PTPRZ1, YARS1, DOCK1, TSSK2
